CPC004 HA1E 24H-fluvastatin-10.0
Homo sapiens, Enrichr library LINCS L1000 Chem Pert

Set type: genes differentially expressed after treatment with a drug or compound
Resource: https://clue.io/

Up-regulated or higher (83):
- NRTN (neurturin)
- BCAT2 (branched chain amino acid transaminase 2)
- NSUN5 (NOP2/Sun RNA methyltransferase 5)
- EID1 (EP300 interacting inhibitor of differentiation 1)
- MAB21L1 (mab-21 like 1)
- CA3 (carbonic anhydrase 3)
- IGHA1 (immunoglobulin heavy constant alpha 1)
- AOX1 (aldehyde oxidase 1)
- OXSM (3-oxoacyl-ACP synthase, mitochondrial)
- GSDME (gasdermin E)
- APOC4 (apolipoprotein C4)
- HFE (homeostatic iron regulator)
- ASGR2 (asialoglycoprotein receptor 2)
- IPPK (inositol-pentakisphosphate 2-kinase)
- GNAI2 (G protein subunit alpha i2)
- EMP1 (epithelial membrane protein 1)
- HSD17B11 (hydroxysteroid 17-beta dehydrogenase 11)
- FBXO9 (F-box protein 9)
- GNB1 (G protein subunit beta 1)
- EPS15 (epidermal growth factor receptor pathway substrate 15)
- CDH3 (cadherin 3)
- ARHGEF7 (Rho guanine nucleotide exchange factor 7)
- APOE (apolipoprotein E)
- DTNA (dystrobrevin alpha)
- DNAJB2 (DnaJ heat shock protein family (Hsp40) member B2)
- CTSE (cathepsin E)
- CAMSAP2 (calmodulin regulated spectrin associated protein family member 2)
- P2RY2 (purinergic receptor P2Y2)
- AKAP13 (A-kinase anchoring protein 13)
- INO80B (INO80 complex subunit B)
- CENPN (centromere protein N)
- ACTL7A (actin like 7A)
- MVB12B (multivesicular body subunit 12B)
- KLHL27 (kelch like family member 27)
- CASC3 (CASC3 exon junction complex subunit)
- ESR1 (estrogen receptor 1)
- AZGP1 (alpha-2-glycoprotein 1, zinc-binding)
- ZWINT (ZW10 interacting kinetochore protein)
- TRAPPC10 (trafficking protein particle complex subunit 10)
- NR1H2 (nuclear receptor subfamily 1 group H member 2)
- GYS1 (glycogen synthase 1)
- PLA2G2E (phospholipase A2 group IIE)
- FZD9 (frizzled class receptor 9)
- TBC1D31 (TBC1 domain family member 31)
- GNAT1 (G protein subunit alpha transducin 1)
- LDLRAP1 (low density lipoprotein receptor adaptor protein 1)
- ADAP1 (ArfGAP with dual PH domains 1)
- STK10 (serine/threonine kinase 10)
- BRCA2 (BRCA2 DNA repair associated)
- ATP6V0E1 (ATPase H+ transporting V0 subunit e1)
- CCND1 (cyclin D1)
- COL1A1 (collagen type I alpha 1 chain)
- DCAF6 (DDB1 and CUL4 associated factor 6)
- CCNA2 (cyclin A2)
- GPER1 (G protein-coupled estrogen receptor 1)
- DST (dystonin)
- DPT (dermatopontin)
- HERC5 (HECT and RLD domain containing E3 ubiquitin protein ligase 5)
- RABEPK (Rab9 effector protein with kelch motifs)
- CLDN14 (claudin 14)
- KCNQ1 (potassium voltage-gated channel subfamily Q member 1)
- TAF7L (TATA-box binding protein associated factor 7 like)
- RAB27A (RAB27A, member RAS oncogene family)
- GSTZ1 (glutathione S-transferase zeta 1)
- NPAS1 (neuronal PAS domain protein 1)
- IGFALS (insulin like growth factor binding protein acid labile subunit)
- EPHA3 (EPH receptor A3)
- HDGFL3 (HDGF like 3)
- DDX27 (DEAD-box helicase 27)
- CRY2 (cryptochrome circadian regulator 2)
- COX7A2 (cytochrome c oxidase subunit 7A2)
- BMP8A (bone morphogenetic protein 8a)
- FBXL6 (F-box and leucine rich repeat protein 6)
- ALPG (alkaline phosphatase, germ cell)
- KAZN (kazrin, periplakin interacting protein)
- LBP (lipopolysaccharide binding protein)
- AKT3 (AKT serine/threonine kinase 3)
- VIPAS39 (VPS33B interacting protein, apical-basolateral polarity regulator, spe-39 homolog)
- ANO3 (anoctamin 3)
- TRIM13 (tripartite motif containing 13)
- CHIC2 (cysteine rich hydrophobic domain 2)
- EHD2 (EH domain containing 2)
- NRSN2 (neurensin 2)

Down-regulated or lower (152):
AASS, ABHD2, ACAA2, ACVR1, AFF2, AGFG2, AGO2, AKR1C3, AKT1, ANXA11, AP3D1, APC2, AQP1, ARHGAP28, ARHGEF2, ARID1A, ARID5B, ASAP2, ASIC2, ASPH, ATF7IP, ATP5MJ, ATXN10, ATXN2L, BATF,
BCLAF1, BGN, BID, BLZF1, BTN2A2, BZW1, C11orf71, CA12, CADM1, CATSPERG, CAV1, CBFA2T2, CCDC59, CCL18, CCND2, CCNF, CDC14A, CDC20, CDC42EP2, CDC73, CDK2, CDKN2D, CDYL, CEP72, CEP85,
CETN2, CFLAR, CHD7, CHD8, CHI3L2, CHRNA4, CHST3, CLDN7, CNIH1, COBLL1, COPE, CORIN, CRHR1, CST8, DCK, DHRS7, DNAJC9, DPP6, DRAM1, DTNA, EDDM3B, EHMT1, EIF2S2, ELOC, EPS8L2,
ERAL1, ERG, EXT2, F11R, FKBP4, FNDC4, FUBP3, GADD45B, GAPDH, GAS7, GFRA2, GORASP2, GRN, GYG2, HAVCR1, HFE, HLA-B, HLA-DMA, HMGCS1, HSPG2, IDH3G, IGFBP1, IGFBP2, IPO9, KCND3,
KCTD5, LDAH, LHCGR, LINC01565, MCUR1, NFATC4, NOP14-AS1, NOTCH1, NPEPL1, NUSAP1, PDIA6, PIGB, PKLR, PLK1, PLXNA1, POP4, PPIL2, PRCP, PTPN1, REEP4, REX1BD, RFPL2, RFX1, RGS2, RNASEH2A,
RNH1, RPA1, RREB1, SCP2, SHTN1, SLC29A1, SLC2A6, SLC38A7, SLC5A6, SMNDC1, SOX11, SPINK2, SSBP2, STAMBP, TCP11L1, TNIP1, TSKU, UBE3B, UBE3C, URI1, XBP1, ZNHIT1, ZPBP, ZRSR2, ZSCAN12,
ZSCAN16, ZYX
